Genes Up-Regulated In Cerebellum Of 18 Week Old Atxn 1 154Q/2Q Mice Treated With ASO Vs Vehicle GSE114674
Mus musculus, Enrichr library HDSigDB Mouse 2021

Study: GSE114674
Set type: gene signatures collected for Huntington's disease research
Resource: https://www.hdinhd.org/

Genes (367):
Abcc12, Abcc8, Abhd6, Adam23, Adamts3, Adgrb3, Aebp2, Aff1, Agfg2, Aifm3, Akap6, Alad, Ampd2, Ank1, Ank2, Ankmy2, Ankrd33b, Ankrd34a, Ano3, Ap1ar, Ap2b1, Aplp2, Arap1, Arap2, Arhgap20,
Arhgap26, Arhgap31, Arhgap32, Arhgap6, Arhgef19, Asic1, Asph, Astn2, Atf4, Atg2b, Atp2a2, Atp2b2, Atp6v1g2, Atrnl1, Auts2, B3gnt2, Bag5, Baiap2, Bcl11a, Bdnf, Birc2, Btbd10, Cacna1a, Cacna2d2, Cacnb2,
Cacng7, Calb2, Calm1, Calm2, Camk2b, Camta2, Cap2, Capn10, Casq2, Cbx6, Ccdc107, Ccdc28b, Cd28, Cdh18, Cdk16, Cdk2ap1rt, Cds1, Cep104, Cerk, Chn1, Chn2, Chrnb2, Cldnd1, Clec16a, Clstn2,
Clstn3, Cmya5, Cnih2, Cnnm1, Cntn3, Col2a1, Col7a1, Coro1a, Coro2b, Cpne8, Cpne9, Csad, Cthrc1, Cttnbp2, Cyfip2, Dgcr2, Dgkg, Dipk1b, Dipk2a, Diras2, Dlg3, Dlgap4, Dmd, Dolpp1, Dpp3,
Dpy19l3, Dusp10, Dusp4, Dusp6, Dym, Dyrk3, Ebna1bp2, Ece1, Efna3, Eif4ebp2, Eif4g1, Eno2, Epor, Erg28, Erp29, Etv5, Fads6, Faim2, Fam107a, Fam117a, Fam131a, Fam131b, Fam168b, Fam220a, Fam78b,
Fem1c, Fez2, Flrt3, Foxk1, Foxk2, Foxp4, Foxq1, Gal3st3, Gas1, Gas7, Gfod1, Glg1, Gnao1, Gnaq, Gpc6, Gpr26, Gprc5b, Gramd1b, Grb2, Gria3, Grm1, Hapln4, Hes3, Hmcn1, Hspa12a,
Hspa14, Htr1b, Id2, Ier3, Ifngr2, Igfbp3, Igfbp6, Il20rb, Impa1, Inpp1, Inpp4a, Ipcef1, Ipo5, Irs1, Itm2b, Jaml, Kalrn, Kcna6, Kcnc3, Kcnj9, Kdr, Kif17, Kif3c, Kif5a, Kif5c,
Ksr2, Lancl1, Large1, Larp1, Lats2, Ldha, Lhpp, Lhx1, Lmo7, Lpcat4, Lpgat1, Lrch1, Lrp8, Lrrk2, Lrrn2, Macroh2a1, Man2a2, Map2k1, Mapre2, Mcc, Mdfi, Mfap2, Mfhas1, Mfsd12, Mmp17,
Mpdz, Mprip, Mpv17l2, Mtfr1l, Mtus2, Mybpc1, Myh10, Narf, Nedd8, Nlgn2, Nomo1, Nptx1, Nptxr, Npy, Numb, Nup93, Nwd2, Oaz1, Orai2, P4ha2, Pak1, Parp1, Paxbp1, Pcdha10, Pcdhac1,
Pcdhac2, Pcdhga5, Pcdhgc3, Pcsk1, Pde7b, Pgbd5, Phtf2, Pigs, Pip4k2c, Pitpnm1, Pitpnm3, Pkp2, Plekhg5, Plekho1, Pogk, Ppp3ca, Ppt2, Pptc7, Prkab2, Prkcz, Psd, Ptch1, Ptch2, Ptprm, Pxn,
Rab11fip4, Rab3d, Rasd2, Rasgrp1, Rasgrp2, Rasl11b, Rbfox1, Rbm19, Reep2, Rflnb, Rgl3, Rhod, Rims4, Rnf145, Rnf182, Rnf41, Rnf8, Robo2, Rora, Rorc, Rps6kc1, Rragd, Rreb1, Rspo3, Rtel1,
Rtn1, Ryr1, Samd8, Scn2b, Sdc2, Sec61a1, Selenos, Septin11, Septin3, Sestd1, Sez6l, Sh3gl2, Sh3glb2, Shank1, Skor2, Slc1a3, Slc25a23, Slc26a2, Slc31a2, Slc35c1, Slc39a10, Slc66a2, Slc6a17, Snrpn, Sorl1,
Sowahb, Spag5, Spire1, Spns2, Sptan1, Sptssb, Srgap1, Srl, Stap2, Stil, Strn3, Susd4, Sv2c, Sybu, Syndig1, Syt2, Syt7, Tacc1, Tdo2, Tecr, Tex261, Tfg, Thy1, Tinf2, Tlnrd1,
Tm6sf1, Tmem109, Tmem123, Tmem164, Tmem184b, Tmem59l, Tmem64, Tmem70, Tnpo2, Tollip, Trafd1, Trappc5, Trim9, Trio, Triobp, Trpm2, Tsnax, Tspan13, Tspan14, Tspan17, Tspoap1, Ttll3, Tuba4a, Ubash3b, Ube2g2,
Usp21, Usp3, Vasp, Vps26b, Vwa8, Wasl, Whr1, Wiz, Wnt16, Wnt3, Wsb2, Xk, Zbtb46, Zdhhc5, Zmat3, Znrf1, Zswim5
